Gene list: Wiskostatin
Species: Homo sapiens
Database: Enrichr library LINCS L1000 Chem Pert Consensus Sigs
Set type: genes differentially expressed after treatment with a drug or compound
Resource: https://maayanlab.cloud/sigcom-lincs/#/Download

Up-regulated or higher (244):
RAB29, INSIG1, SERPINF1, GLUD2, TGM3, ALOX15B, STX3, GPX2, ANXA5, DCN, GLUL, LRP8, PELI1, IFNGR1, EFCAB14, SREBF2, ROBO1, RRAGC, POR, CD99, G6PD, ACTB, ENPP1, IFI27, TMEM97,
MYH11, TSPAN8, SLC38A6, HLA-G, TPPP3, IKZF1, GPNMB, CDKN1B, PIR, GPC3, FDPS, GLO1, EBP, ITGB4, IDI1, PLXNC1, COMP, CD300A, DDAH2, EPS8, ACSL3, HLA-C, DDIT4, CDK19, CTSK,
MX2, IFIT1, HLA-B, MBP, IFI44L, SOX9, SMPDL3A, RNASE1, FADS2, CLGN, SPON1, RDH11, CANT1, FAP, SCD, PPP2R5E, HBP1, INSR, GREB1, LIPA, GRN, VPS26A, PANK3, DAPK1, PSMB8,
AKR1C3, TMT1A, TNS3, ACLY, LRRC17, RET, GMPR, SERINC5, HNMT, GM2A, JUND, HMGCS1, CRYBG1, DPP4, BPHL, UBE2A, COL11A1, DHCR7, NSDHL, ANGPTL2, CCNG2, KCNN2, TKT, SPOCK1, NEFH,
SEPHS1, CST1, GPRC5A, LPIN1, IFI6, MAFB, NUPR1, DNAJB1, GREM1, PSAP, GLUD1, NPC1, MICU1, SLC7A8, STX7, NMI, LRRC15, ALDOC, TRIM36, DIO2, LMO3, FZD5, HPGD, MFAP4, BNIP3L,
TMC5, PHGDH, NPC2, KIAA0930, NCOA2, ACAT2, NCF2, DHRS2, ELOVL5, IRF9, SLC2A10, CYP1B1, TM7SF2, LEPROT, HEXB, TM4SF1, HEPH, SORD, TFF1, CD36, ATP6V1D, VAT1, HMOX1, TNFAIP6, FASN,
GAS1, LSS, PDGFRL, WIPI2, CSTB, DNAJA3, C1QTNF3, OXA1L, ARL8B, LDLR, CYP51A1, VPS35, SH3BGRL, HLA-F, TRIM29, ERG28, MREG, MMP11, SC5D, GPR137B, FBLN1, SPINK1, RAP2A, SRC, PGD,
DPYSL2, DNAJB6, PHF20, NEU1, IDH1, ELOVL6, NEBL, TUBA1A, AKR1C1, AHNAK2, SPP1, DHCR24, CCDC28A, MX1, SQLE, CEACAM5, OLFML2B, OAS1, GJA1, SERPINA1, HMGCR, SQSTM1, TPSAB1, FN1, IFIT3,
MME, TPP1, ATP6V1B2, PLEKHA5, C2CD5, SFRP4, HSPA6, KCNN4, GDF15, HSPA1A, CARMIL1, ATP6V1C1, ERLIN2, CHAC1, FDFT1, SPON2, MSMO1, MMD, DNAJC12, FADS1, PMEL, ASPN, ANOS1, CETN2, CTSE,
CPA3, TOX3, PLA2G7, CD55, SLC7A11, SEL1L, TUBB2B, RPS4Y1, MKNK2, IL1RN, CAST, RAB11FIP1, RRAGD, COL10A1, HSD17B7, SLC38A1, ABHD4, EMC2, THBS2

Down-regulated or lower (248):
ACTN1, ACTR3B, ADAMTS1, ADM, AHSP, AKAP12, ALDH1A1, ALDH1A3, AMOTL2, AMPD3, ANPEP, APOBEC3G, AQP3, ARG1, ARHGAP29, ARHGDIA, ARMCX2, ARSJ, AUTS2, BCL3, BCS1L, BPI, BTG3, C1QBP, C9,
CA12, CA2, CA9, CACNA1A, CADM1, CAMP, CAV2, CCDC86, CCDC88A, CCL19, CCL20, CCL5, CCN1, CD151, CD247, CD320, CD3D, CD96, CDC25A, CDK6, CEACAM8, CKB, CLC, CLEC11A, COL3A1,
COL4A5, COLEC11, COX17, CRYAB, CST7, CSTA, CTPS1, CTSC, CXCL1, CXCL12, CXCL13, CXCL2, CXCL8, CYP1A1, CYP1A2, DCAF10, DCBLD2, DEFA4, DLC1, DLD, DLX2, DNTTIP2, EGR1, EIF4G1, EIF5A,
ELANE, ENC1, ENG, EREG, FAM216A, FBXO11, FCN3, FEZ1, FHL2, FOLR1, FOSB, FOSL1, FOXC1, FXN, FXYD5, G0S2, GPR171, GRB14, GRWD1, GSPT1, GYS1, GZMA, HBB, HBD, HBEGF,
HLA-DQA1, HNRNPL, HOXB6, HRAS, ID1, ID3, IGFBP2, IKBKE, IL2RG, ING2, ITGA4, ITGAE, ITK, ITM2A, JCHAIN, KIF20A, KLRB1, KRT13, KRT19, KRT5, KYNU, LCN2, LDHB, LSM5, LTBP3,
LTF, MAD2L1, MAGEA12, MAGEA3, MAGEA6, MAMLD1, MAPK1IP1L, MET, MICALL1, MMP8, MMP9, MPO, MRPL12, MS4A3, MSX1, MT1F, MT1M, MT1X, MXRA7, MYBL1, MYC, NCAM1, NDRG1, NDUFB2, NELL2,
NETO2, NFATC3, NIP7, NLRP2, NOL6, NOP16, NR4A2, NRN1, ODC1, OGFOD3, P3H2, PARL, PDCD5, PERP, PHLDA1, PIK3R1, PLAAT1, PLSCR3, PMM2, PNO1, POLR1E, POLR2A, POLR2I, POLR2L, PPP1R14B,
PPRC1, PRAME, PRF1, PRG2, PRKCQ, PRSS21, PSMC3IP, PTCH1, PTHLH, PTS, PWP2, RACGAP1, RARRES1, RBP1, RELN, RGS2, RHOB, RIOX2, RNASE3, RND3, RNF138, RPF1, RPIA, RRM2, RRN3,
RRP8, RRS1, SELENOW, SERPINB2, SERTAD2, SF1, SIK1, SLC22A1, SLC2A4RG, SLC3A1, SLC4A1, SLPI, SNAI2, SNAPC1, SNRPD2, SORBS2, SOSTDC1, SOX17, SPINT2, SRP72, SRSF7, STUB1, TACSTD2, TBCB, TCL1A,
TENT5C, TFPI2, TGFA, TGFB1, TGFBR2, TGM2, TLN1, TNFAIP3, TRA2B, TRIM28, TRIM44, TRMT13, TSPAN13, TSPAN7, TYMS, UQCRFS1, VNN1, VPS4A, VTCN1, WFDC2, ZGPAT, ZNF329, ZYX
